Gene list: LJP008 PC3 24H-AZ20-1.11
Species: Homo sapiens
Database: Enrichr library LINCS L1000 Chem Pert
Set type: genes differentially expressed after treatment with a drug or compound
Resource: https://clue.io/

Up-regulated or higher (43):
- CEACAM6 (CEA cell adhesion molecule 6)
- GPATCH8 (G-patch domain containing 8)
- MAPKAPK5 (MAPK activated protein kinase 5)
- TSPAN13 (tetraspanin 13)
- UGT8 (UDP glycosyltransferase 8)
- TGFBI (transforming growth factor beta induced)
- SLC24A3 (solute carrier family 24 member 3)
- AGR2 (anterior gradient 2, protein disulphide isomerase family member)
- PRSS23 (serine protease 23)
- VAPB (VAMP associated protein B and C)
- COL9A2 (collagen type IX alpha 2 chain)
- TRIM2 (tripartite motif containing 2)
- WDTC1 (WD and tetratricopeptide repeats 1)
- CDKN1C (cyclin dependent kinase inhibitor 1C)
- PAPSS2 (3'-phosphoadenosine 5'-phosphosulfate synthase 2)
- BASP1 (brain abundant membrane attached signal protein 1)
- CKB (creatine kinase B)
- CD55 (CD55 molecule (Cromer blood group))
- NET1 (neuroepithelial cell transforming 1)
- TSPAN31 (tetraspanin 31)
- FGF13 (fibroblast growth factor 13)
- IGFBP2 (insulin like growth factor binding protein 2)
- CCN2 (cellular communication network factor 2)
- FGFR2 (fibroblast growth factor receptor 2)
- SATB2 (SATB homeobox 2)
- CCN1 (cellular communication network factor 1)
- NR4A3 (nuclear receptor subfamily 4 group A member 3)
- PDCD4 (programmed cell death 4)
- SLC12A2 (solute carrier family 12 member 2)
- PENK (proenkephalin)
- LGR4 (leucine rich repeat containing G protein-coupled receptor 4)
- CRIP1 (cysteine rich protein 1)
- PLCB4 (phospholipase C beta 4)
- FOSB (FosB proto-oncogene, AP-1 transcription factor subunit)
- NNT (nicotinamide nucleotide transhydrogenase)
- IRS2 (insulin receptor substrate 2)
- ATP2B1 (ATPase plasma membrane Ca2+ transporting 1)
- MAGED1 (MAGE family member D1)
- SPINT2 (serine peptidase inhibitor, Kunitz type 2)
- KCNJ2 (potassium inwardly rectifying channel subfamily J member 2)
- TPD52L1 (TPD52 like 1)
- LY75 (lymphocyte antigen 75)
- ATP8A1 (ATPase phospholipid transporting 8A1)

Down-regulated or lower (47):
ACSL1 ADM AK4 AKR1C1 AKR1C2 AKR1C3 ALB ALDOA ANXA1 AQP3 AZGP1 BNIP3 C3 CCDC86 CCR2 CLEC2B CSRP2 CXCL14 CYB5A DBI DDIT4 DHRS2 EGFR EIF5A FABP7
FMO1 HMGCS2 HOPX HOXB2 HTRA1 IRAK1 KRT14 KRT17 MPC2 NQO1 NR2F1 NR2F6 PLOD2 S100A2 S100A8 S100A9 SCD SFN SPINK1 THBS2 TKT TYRP1
